Organism: Homo sapiens
Source: Harmonizome dataset LINCS L1000 CMAP Signatures of Differentially Expressed Genes for Small Molecules
Set type: small molecule perturbation
Association: gene-small molecule associations by differential expression of gene following small molecule perturbation
Measurement: gene expression by L1000 assay

Increased expression (185):
GLUL, CPE, SPINT1, C1R, PEG3, SCGB2A2, FMO2, OLFM4, REG1A, ISG15, ARMCX2, EGR1, ANGPTL2, IGFBP5, MEIS2, TMT1A, HHEX, CCN1, ZNF91, MAFB, RNASET2, CDO1, FOLH1, ALDH5A1, A2M,
MT1G, TACSTD2, SDC2, SERPINE1, EFEMP1, HLA-B, CDKN1A, TPSB2, RSAD2, SCUBE2, MT1M, DLX2, SERPINA3, C3, FBLN1, VWA5A, BHLHE40, MME, KCNAB1, FOXF1, MT1F, IFI6, IFIT1, RBP1, MT1HL1,
EIF5A, APOC2, TMOD1, FOSB, PCSK6, RIOK3, DUSP14, MT1E, PRDX2, VTCN1, APOB, ADIRF, CYP4B1, TIPARP, SERPINA5, FOSL1, COLEC12, GPM6B, MAOB, NME5, ADH1B, TPSAB1, VSIG4, MAOA, CRABP1,
MT1H, FCGR1BP, ASPN, MGP, CCL8, MT1X, SELENOP, C1QB, GPX3, PLAT, SNX10, TF, SESN1, RAC2, BEX4, H2BC4, CD93, IKZF1, DHRS2, SERPINB2, DNTTIP2, RNF128, EXPH5, CLEC3B, ZSCAN18,
LAMP1, LYN, GPM6A, ELL2, RNASE1, F8, CYBRD1, TSPAN7, NMT2, MAFF, F3, SMARCA4, GSTM3, ESR1, 1060P11.3, SATB1, EMP1, PER2, IL6, PLK2, MYLK, LEF1, IFITM1, FEZ1, CCL2,
IL6ST, DDX17, BIRC3, SCGB2A1, CXCL10, GHR, BHLHE41, COL15A1, SYBU, CD163, ALDH1A3, MPPED2, SPARCL1, SLC1A3, HMOX1, SOD2, NMU, IFI44L, CFI, NR4A2, TMPRSS3, BST2, CFB, OPTN, CRYAB,
TIMP3, RND3, MXRA5, FUCA1, AMFR, TMSB15A, TJP2, CLDN8, MT2A, ID4, ARAP2, HLA-C, RETREG1, ABAT, PRKAR2B, ANK3, DKK3, TENT5A, IFIT2, CHERP, GADD45A, CALD1, SAMD4A, KRT23, H1-2,
IGFBP7, ATF3, C1orf54, MAPK13, ALB, GPNMB, HLA-DQA1, HIRA, NCAM1, CYP2J2

Decreased expression (69):
CEP55, CA12, UQCRFS1, DPYSL2, HSPA1A, CENPA, PSMG1, BASP1, TSPYL5, HMGCS1, CEACAM5, AQP3, TOP2A, MYO10, EZH2, XPO7, NTS, CDC25B, CCNA2, RGS2, AURKA, PLCXD1, ATP1B1, CCNB2, HMGB3,
ECT2, MGAT2, FKBP11, S100A7, BLMH, IGFBP4, ALDH3A1, CEMIP, PYGB, ID2, TPM2, POLE2, IL1R2, S100P, RPP25, AKR1B10, DDIT4, FBL, ALDH2, XBP1, MAP7, PAPSS2, CYP1B1, BRCA1, ADGRG2,
IGF1R, CDC20, CRIP1, HPGD, GPX2, PPP2R3C, CEP15, PRUNE2, VOPP1, SLC38A2, DNAJA1, GTPBP8, HSPA8, GLRX, MELK, LXN, HSPA2, CMAHP, RAB4A

Gene list: BRD-K43389698_BMS-387032_A549_24_h_1.11_um
